Organism: Homo sapiens
Source: Harmonizome dataset NIBR DRUG-seq U2OS MoA Box Gene Expression Profiles
Set type: drug perturbation
Association: gene-drug perturbation associations by differential expression of gene following drug perturbation
Measurement: gene expression by RNA-seq

Increased expression (50):
- MT2A (metallothionein 2A)
- FAU (FAU ubiquitin like and ribosomal protein S30 fusion)
- ELOB (elongin B)
- RPL31 (ribosomal protein L31)
- S100A6 (S100 calcium binding protein A6)
- RPS18 (ribosomal protein S18)
- S100A2 (S100 calcium binding protein A2)
- RPL28 (ribosomal protein L28)
- RPL37 (ribosomal protein L37)
- RPL18A (ribosomal protein L18a)
- RPSA (ribosomal protein SA)
- PSMB3 (proteasome 20S subunit beta 3)
- RPL38 (ribosomal protein L38)
- APRT (adenine phosphoribosyltransferase)
- TMSB10 (thymosin beta 10)
- CDPF1 (cysteine rich DPF motif domain containing 1)
- RPS21 (ribosomal protein S21)
- LGALS1 (galectin 1)
- S100A9 (S100 calcium binding protein A9)
- RNF181 (ring finger protein 181)
- MT1E (metallothionein 1E)
- PSMA7 (proteasome 20S subunit alpha 7)
- PSMB4 (proteasome 20S subunit beta 4)
- FTL (ferritin light chain)
- RPS26 (ribosomal protein S26)
- RPS29 (ribosomal protein S29)
- YWHAB (tyrosine 3-monooxygenase/tryptophan 5-monooxygenase activation protein beta)
- RPL7A (ribosomal protein L7a)
- NDUFS5 (NADH:ubiquinone oxidoreductase subunit S5)
- RPS19 (ribosomal protein S19)
- CSNK2B (casein kinase 2 beta)
- NDUFB11 (NADH:ubiquinone oxidoreductase subunit B11)
- CCDC85B (coiled-coil domain containing 85B)
- BAX (BCL2 associated X, apoptosis regulator)
- RPL30 (ribosomal protein L30)
- GAPDH (glyceraldehyde-3-phosphate dehydrogenase)
- SNRPD2 (small nuclear ribonucleoprotein D2 polypeptide)
- GSTO1 (glutathione S-transferase omega 1)
- POLR2L (RNA polymerase II, I and III subunit L)
- MRPL13 (mitochondrial ribosomal protein L13)
- BLVRB (biliverdin reductase B)
- UQCR11 (ubiquinol-cytochrome c reductase, complex III subunit XI)
- ATP5F1E (ATP synthase F1 subunit epsilon)
- UBC (ubiquitin C)
- NDUFA3 (NADH:ubiquinone oxidoreductase subunit A3)
- RPL19 (ribosomal protein L19)
- NME1 (NME/NM23 nucleoside diphosphate kinase 1)
- RPL35A (ribosomal protein L35a)
- HSPB1 (heat shock protein family B (small) member 1)
- TUBB4B (tubulin beta 4B class IVb)

Decreased expression (30):
- NFKBIA (NFKB inhibitor alpha)
- RPL11 (ribosomal protein L11)
- SAV1 (salvador family WW domain containing protein 1)
- VPS72 (vacuolar protein sorting 72 homolog)
- RBPJ (recombination signal binding protein for immunoglobulin kappa J region)
- PPP2R1A (protein phosphatase 2 scaffold subunit Aalpha)
- PCBP1 (poly(rC) binding protein 1)
- HNRNPD (heterogeneous nuclear ribonucleoprotein D)
- SPG21 (SPG21 abhydrolase domain containing, maspardin)
- POTEF (POTE ankyrin domain family member F)
- DNAJC11 (DnaJ heat shock protein family (Hsp40) member C11)
- ATP6V0C (ATPase H+ transporting V0 subunit c)
- GOLGA4 (golgin A4)
- LRRC37B (leucine rich repeat containing 37B)
- TLN1 (talin 1)
- USP5 (ubiquitin specific peptidase 5)
- UBE2C (ubiquitin conjugating enzyme E2 C)
- UBAP2 (ubiquitin associated protein 2)
- CMTM3 (CKLF like MARVEL transmembrane domain containing 3)
- MKS1 (MKS transition zone complex subunit 1)
- SERPINH1 (serpin family H member 1)
- MCM5 (minichromosome maintenance complex component 5)
- MYL6 (myosin light chain 6)
- PPM1G (protein phosphatase, Mg2+/Mn2+ dependent 1G)
- NAGLU (N-acetyl-alpha-glucosaminidase)
- MAGED1 (MAGE family member D1)
- SNRPA (small nuclear ribonucleoprotein polypeptide A)
- CXCL14 (C-X-C motif chemokine ligand 14)
- ATP6AP1 (ATPase H+ transporting accessory protein 1)
- MTHFD1 (methylenetetrahydrofolate dehydrogenase, cyclohydrolase and formyltetrahydrofolate synthetase 1)

Gene set: AC-40-DU58_10uM
Dose=10uM, ethyl 2-amino-7-hydroxy-4-(pyridin-3-yl)-4H-chromene-3-carboxylate, Known LNPEP targeting LNPEP (Novartis, 655457)
Link: https://pubchem.ncbi.nlm.nih.gov/compound/655457
